Gene list: Epigenetic Reprogramming Melanoma Vitamin GSE121095 1
Species: Homo sapiens
Database: Enrichr library RNAseq Automatic GEO Signatures Human
Study: GSE121095
Set type: genes differentially expressed between conditions of a GEO RNA-seq study

Up-regulated or higher (250):
ADAM12, ADAMTS3, ADAMTS4, ADPRH, AGMAT, AGMO, ALDH1A3, ANGPT1, ANKIB1, APH1B, APOC4-APOC2, APOL6, APOLD1, ARHGAP30, ARHGAP45, ARHGEF5, ARL4A, ARLN, ARMCX1, ATF7IP, ATP10D, B3GALNT1, BAAT, BAMBI, BCHE,
BCL2A1, BIRC2, BIRC3, BIRC7, BST2, C1QTNF3, CA14, CADPS2, CALD1, CAPG, CAPS, CASD1, CATSPERT, CCND1, CD36, CD74, CDH19, CFH, CFI, CHL1, CHST11, CIITA, COCH, COL11A2, COL19A1,
COL8A1, CPXM1, CRYBG1, CT45A5, CTHRC1, CTSK, CTSO, CTSS, CXCL1, CXCL8, CYLD, CYP7B1, DDR2, DENND1B, DHRS3, DKK3, DNAH2, DOCK11, DOCK2, DSE, DSTYK, EDIL3, EGF, EPAS1, ETV1,
EVA1A, EZR, F11R, F2RL2, FAIM, FAM163A, FAP, FAS, FBN1, FBN2, FBXL5, FERMT2, FERMT3, FES, FHAD1, FLT1, FRMD3, FSTL1, GALC, GALNT5, GALNT6, GBP3, GJA5, GK, GLDC,
GPM6B, GPRIN3, GREB1, GSAP, GSDMD, HDAC9, HLA-B, HLA-DMA, HLA-DMB, HLA-DPA1, HLA-DRA, HLA-DRB1, HNMT, HORMAD1, HTATIP2, IDH1, IFI44, IFIT5, IGFBP3, IGSF10, IL12RB2, IL1B, IL7, INHBA, IQGAP2,
IVNS1ABP, KDR, KIAA0930, KIT, KYNU, LACC1, LAPTM5, LCP1, LHFPL6, LIMK1, LIMK2, LINC03040, LOXL2, LPXN, LUM, LY96, MAF, MAGEA10, MAGEA4, MAGEB2, MBP, MDFIC, MGLL, MLANA, MLPH,
MOSPD2, MRAS, MRPS30, MVP, MX1, MYLK, MYO1B, MYT1L, NBN, NEDD4, NFATC2, NIBAN1, NNMT, NTM, OGDH, OSTM1, OTULINL, PAPSS2, PCDH9, PDE4DIP, PDGFRB, PECAM1, PHETA2, PI15, PIK3CG,
PKD2, PLA2G4A, PLAAT5, PMAIP1, PMEL, PPIP5K2, PPM1K, PPP1R3B, PSMB8, PTGS2, QNG1, RAB20, RAB27A, RAB31, RAP2A, RBM47, REEP3, RENBP, RHOBTB3, RIGI, RINL, RIPOR2, RIT1, RNF175, S100A4,
SAMD9L, SAT1, SERPINA5, SERPINF1, SETDB2, SLAMF7, SLC16A6, SLC25A40, SLC26A4, SLC35F5, SLC45A2, SMARCA1, SNAI2, SOCS3, SPHK1, SRGN, SSPN, ST6GALNAC2, STARD4, STAT2, STAT5A, STOM, STRIP2, SUSD1, SYNC,
TDRD7, TIMP3, TLR3, TMEM200C, TNFAIP3, TNFRSF10A, TP53I3, TRIM63, TRPM1, TRPV2, TWIST1, UBA7, UFM1, UGP2, UGT2B7, UTS2, VAMP4, VCAN, VPS8, WFDC1, WNT5A, ZC3H11B, ZDHHC20, ZNF114, ZNF689

Down-regulated or lower (250):
ABCA8, ABLIM1, ADAM23, ADAMTS6, ADCY1, ADGRL1, AFAP1L1, AHCTF1, AHNAK2, AKT1S1, ALDH1B1, AMACR, ANKH, ANKRD11, ANTXR1, APLP2, ARHGAP26, ASPNAT, ATP1B1, B3GAT1, B4GALNT1, BFSP1, BRSK2, CADM1, CCN3,
CD24, CD96, CDYL2, CECR2, CERS1, CHD7, CHID1, CKS2, CLPTM1, CLU, CNOT3, COL4A1, COL4A2, COL4A5, COL4A6, COL5A1, COL5A3, COTL1, CREB5, CSPP1, CTNNAL1, CTSV, CUL1, DAG1, DBNDD1,
DCT, DDIT4, DNAH9, DPYSL5, EFEMP1, EFNB3, EFR3B, EIF5B, EPB41L4B, EPHA4, EPOP, EVL, FAM107B, FAM184A, FAT4, FBL, FBLN5, FCGR2A, FGFR1, FGFR2, FLNB, FLRT2, FRG2, FSD1, FXYD5,
GABBR2, GABRA2, GALNT13, GALNT14, GALNT2, GAREM1, GATA2, GATA4, GHR, GNAS, GNAZ, GOT2, GPI, GRAMD4, GRIP1, H2AC25, HK2, HOXB6, HOXB8, HSPA5, HUWE1, IGF1R, IGFBP2, IGSF11, IL7R,
IRS2, ITGA6, ITGB5, JAG2, KCNG4, KCNIP1, KCNJ10, KHDRBS3, KIAA1549, KLF4, KLHL29, LAMA1, LBR, LDHA, LIN28B, LMBR1, LONRF2, LPL, LRIG1, LRP5, LRRC17, MAP7D2, MAPK4, MDH2, MGAM2,
MGAT4A, MGST1, MKI67, MMP15, MMP8, MOXD1, MT-CO2, MYLIP, NDN, NEDD9, NEFL, NLGN2, NPDC1, NRCAM, NT5E, P2RX5, P4HA1, PAICS, PAPPA, PATL1, PCDH1, PDE3B, PDE7B, PDIA3, PDK1,
PDK4, PDZD4, PDZRN3, PEG10, PELI1, PHLDB2, PLAT, PLCB1, PODXL2, PON2, POP1, PPP5C, PPT2, PREP, PRKAA2, PRPF8, PTGR3, PTPRF, PTPRZ1, PXDN, RAI1, REEP1, RGS5, RIMS2, RLF,
RNF125, ROR1, RPL18A, RPL27, RPL6, RPS12, RTN1, RXRG, SALL2, SARM1, SCD, SCML1, SDC1, SDC2, SEMA6A, SEMA6B, SEPTIN3, SERPINE2, SESN3, SEZ6L2, SH3TC2, SIGMAR1, SKIL, SLC18A1, SLC35F1,
SLC44A1, SLC46A1, SLCO4A1, SLCO5A1, SLITRK2, SMOC1, SNRPF, SPCS1, SPP1, SPRR2D, SREBF1, SRRM2, SSR1, ST6GAL1, SYT14, TCOF1, TENT5A, TET1, TEX13C, TEX15, TGFA, TGFBI, TGIF2, TLE1, TM9SF4,
TMEM11, TMEM179, TMEM67, TMTC1, TNIK, TNNT1, TRAP1, TRIM16L, TRIM9, TRPM8, TTYH1, UBAP2L, VLDLR, VSTM2L, WASF3, WLS, YPEL2, ZDHHC2, ZMYND8, ZNF251, ZNF292, ZNF536, ZNF629, ZNF845, ZSWIM6
